# CPC017 SKB 24H-iodipamide-10.0

Organism: Homo sapiens
Source: Enrichr library LINCS L1000 Chem Pert
Set type: genes differentially expressed after treatment with a drug or compound
Resource: https://clue.io/

Up-regulated or higher (95):
ABCA6 ACKR4 ACSBG1 ADCK2 ALDH1A3 AP1S1 ARHGAP28 ATP11B AXIN1 BEST2 CA14 CAST CEP72 CLN8 CNOT3 CRHR2 DNAH9 DTNA ERC2 FBLN2 HAVCR1 HOXC13 HPGD HSP90B1 IGFBP1
IGKC IGLV6-57 IKZF1 INHBE ITIH3 KCNF1 LILRB3 LY75 MEAK7 MMP1 NET1 NPRL3 NQO2 NRG1 NUCB2 ODAD2 ODR4 OGFRL1 PLOD2 PLP1 PLS3 PLSCR2 PLSCR4 PLVAP PLXDC1
PLXNA1 PLXNB1 PODNL1 PODXL POLR2J POLR3F POP5 PPP2R5B PPP6R1 PRODH PRX RAD50 RFPL2 RFX1 RHOV RIMS2 RNASEH2A RPL31 SERPINB3 SFN SLC17A2 SLC22A1 SLC29A1 SLC30A10 SLC35E2A
SLC38A6 SLC38A7 SLC3A2 SNAPC3 SOD2 SPINK2 SPN SPPL2B SPTAN1 SQLE SRC SRGN SRPK3 SSTR3 SYTL2 ULK2 ZNF79 ZNF821 ZNF83 ZNF862

Down-regulated or lower (143):
- RAP1GAP (RAP1 GTPase activating protein)
- CHRNG (cholinergic receptor nicotinic gamma subunit)
- ARID4B (AT-rich interaction domain 4B)
- UFM1 (ubiquitin fold modifier 1)
- RBM6 (RNA binding motif protein 6)
- QTGAL (queuosine-tRNA galactosyltransferase)
- NTRK2 (neurotrophic receptor tyrosine kinase 2)
- PTK2B (protein tyrosine kinase 2 beta)
- PMP22 (peripheral myelin protein 22)
- CREB3L1 (cAMP responsive element binding protein 3 like 1)
- TAF4 (TATA-box binding protein associated factor 4)
- APOOL (apolipoprotein O like)
- CDC14B (cell division cycle 14B)
- ATG9A (autophagy related 9A)
- CERS4 (ceramide synthase 4)
- CAPG (capping actin protein, gelsolin like)
- KBTBD2 (kelch repeat and BTB domain containing 2)
- ZYX (zyxin)
- LSM14A (LSM14A mRNA processing body assembly factor)
- ERLIN1 (ER lipid raft associated 1)
- CCDC25 (coiled-coil domain containing 25)
- XPNPEP2 (X-prolyl aminopeptidase 2)
- APOC4 (apolipoprotein C4)
- CD81 (CD81 molecule)
- MTCL1 (microtubule crosslinking factor 1)
- DBP (D-box binding PAR bZIP transcription factor)
- LAMA3 (laminin subunit alpha 3)
- ABHD3 (abhydrolase domain containing 3, phospholipase)
- AFF1 (ALF transcription elongation factor 1)
- IKBKE (inhibitor of nuclear factor kappa B kinase subunit epsilon)
- AASDHPPT (aminoadipate-semialdehyde dehydrogenase-phosphopantetheinyl transferase)
- ASB4 (ankyrin repeat and SOCS box containing 4)
- RAB3GAP1 (RAB3 GTPase activating protein catalytic subunit 1)
- GAP43 (growth associated protein 43)
- CD53 (CD53 molecule)
- RARB (retinoic acid receptor beta)
- ALX3 (ALX homeobox 3)
- TSC22D3 (TSC22 domain family member 3)
- BIRC2 (baculoviral IAP repeat containing 2)
- CCKBR (cholecystokinin B receptor)
- CLEC11A (C-type lectin domain containing 11A)
- GRN (granulin precursor)
- CPS1 (carbamoyl-phosphate synthase 1)
- FSCN3 (fascin actin-bundling protein 3)
- STK10 (serine/threonine kinase 10)
- NUP133 (nucleoporin 133)
- NFE2L2 (NFE2 like bZIP transcription factor 2)
- BMP7 (bone morphogenetic protein 7)
- PRB1 (proline rich protein BstNI subfamily 1)
- CACNB1 (calcium voltage-gated channel auxiliary subunit beta 1)
- ST3GAL6 (ST3 beta-galactoside alpha-2,3-sialyltransferase 6)
- ITGB3 (integrin subunit beta 3)
- DNAL4 (dynein axonemal light chain 4)
- CCHCR1 (coiled-coil alpha-helical rod protein 1)
- ARRB2 (arrestin beta 2)
- DDX27 (DEAD-box helicase 27)
- RBM15B (RNA binding motif protein 15B)
- RBCK1 (RANBP2-type and C3HC4-type zinc finger containing 1)
- CRADD (CARD and death domain containing adaptor protein)
- FOXG1 (forkhead box G1)
- CORT (cortistatin)
- GYPB (glycophorin B (MNS blood group))
- HADHA (hydroxyacyl-CoA dehydrogenase trifunctional multienzyme complex subunit alpha)
- DLEC1 (DLEC1 cilia and flagella associated protein)
- CD55 (CD55 molecule (Cromer blood group))
- ZNF839 (zinc finger protein 839)
- CDK2 (cyclin dependent kinase 2)
- PNLIPRP2 (pancreatic lipase related protein 2 (gene/pseudogene))
- BMP3 (bone morphogenetic protein 3)
- GTSE1 (G2 and S-phase expressed 1)
- NRF1 (nuclear respiratory factor 1)
- HCG4 (HLA complex group 4)
- BRD3OS (BRD3 opposite strand)
- RAB27A (RAB27A, member RAS oncogene family)
- PAGR1 (PAXIP1 associated glutamate rich protein 1)
- HHLA1 (HHLA1 neighbor of OC90)
- ZSCAN12 (zinc finger and SCAN domain containing 12)
- SSBP2 (single stranded DNA binding protein 2)
- ADAM17 (ADAM metallopeptidase domain 17)
- ALDOB (aldolase, fructose-bisphosphate B)
- NALF2 (NALCN channel auxiliary factor 2)
- P2RY14 (purinergic receptor P2Y14)
- DOCK4 (dedicator of cytokinesis 4)
- ARL4D (ARF like GTPase 4D)
- RETREG2 (reticulophagy regulator family member 2)
- MICALL1 (MICAL like 1)
- AKT2 (AKT serine/threonine kinase 2)
- SASH3 (SAM and SH3 domain containing 3)
- ESRRG (estrogen related receptor gamma)
- NR2F6 (nuclear receptor subfamily 2 group F member 6)
- ZNHIT2 (zinc finger HIT-type containing 2)
- VPS28 (VPS28 subunit of ESCRT-I)
- GPAA1 (glycosylphosphatidylinositol anchor attachment 1)
- WDR83OS (WD repeat domain 83 opposite strand)
- ADCY2 (adenylate cyclase 2)
- ACAP1 (ArfGAP with coiled-coil, ankyrin repeat and PH domains 1)
- BABAM2 (BRISC and BRCA1 A complex member 2)
- NR0B2 (nuclear receptor subfamily 0 group B member 2)
- CPM (carboxypeptidase M)
- HDC (histidine decarboxylase)
- ACAN (aggrecan)
- CCDC106 (coiled-coil domain containing 106)
- HNRNPH2 (heterogeneous nuclear ribonucleoprotein H2)
- BLVRA (biliverdin reductase A)
- ZNF10 (zinc finger protein 10)
- ALOX5AP (arachidonate 5-lipoxygenase activating protein)
- BAMBI (BMP and activin membrane bound inhibitor)
- CCND1 (cyclin D1)
- GALNT3 (polypeptide N-acetylgalactosaminyltransferase 3)
- ANKRD12 (ankyrin repeat domain 12)
- USP1 (ubiquitin specific peptidase 1)
- CDHR1 (cadherin related family member 1)
- PLEKHJ1 (pleckstrin homology domain containing J1)
- USP6NL (USP6 N-terminal like)
- LIN7A (lin-7 cell polarity scaffold A)
- PMPCA (peptidase, mitochondrial processing subunit alpha)
- ZNF783 (zinc finger protein 783)
- CD33 (CD33 molecule)
- MAGOHB (mago homolog B, exon junction complex subunit)
- BRD4 (bromodomain containing 4)
- CHEK1 (checkpoint kinase 1)
- BBLN (bublin coiled coil protein)
- FSTL3 (follistatin like 3)
- DPT (dermatopontin)
- DYRK1B (dual specificity tyrosine phosphorylation regulated kinase 1B)
- BCAT2 (branched chain amino acid transaminase 2)
- NPBWR2 (neuropeptides B and W receptor 2)
- COX5B (cytochrome c oxidase subunit 5B)
- ADSS2 (adenylosuccinate synthase 2)
- ADAM5 (ADAM metallopeptidase domain 5 (pseudogene))
- PLSCR1 (phospholipid scramblase 1)
- LAMB4 (laminin subunit beta 4)
- ASGR2 (asialoglycoprotein receptor 2)
- EPS8 (EGFR pathway substrate 8, signaling adaptor)
- DSP (desmoplakin)
- SGF29 (SAGA complex associated factor 29)
- GABRG2 (gamma-aminobutyric acid type A receptor subunit gamma2)
- NR0B1 (nuclear receptor subfamily 0 group B member 1)
- DPYD (dihydropyrimidine dehydrogenase)
- ABCF3 (ATP binding cassette subfamily F member 3)
- DMP1 (dentin matrix acidic phosphoprotein 1)
- EIF5A2 (eukaryotic translation initiation factor 5A2)
- MAPKBP1 (mitogen-activated protein kinase binding protein 1)
